CPC006 MCF7 24H-piplartine-10.0
Homo sapiens, Enrichr library LINCS L1000 Chem Pert

Set type: genes differentially expressed after treatment with a drug or compound
Resource: https://clue.io/

Up-regulated or higher (260):
BCAT2, LAMA1, VWA7, CRKL, CDH15, SOX11, PTK2B, IGHM, PNMA2, CDC40, EP300, APOE, CD52, KCNK1, ADCK2, MBNL2, CYP2U1, CREBL2, TBC1D9B, CACNA2D3, RBMS1, TAFAZZIN, KIRREL1, CRBN, TOMM70,
EFNB2, CLP1, NPEPL1, MPIG6B, MBNL1, ADRA1A, LRRC14, GNL3L, BHMT, EPS8, BRCA2, CLN3, C11ORF48, CCKBR, PMM2, HFE, ASB4, TJAP1, CREB1, HNRNPD, CARD9, ELL, SGSH, AP5S1, TP53BP1,
ARHGEF3, ADISSP, TMEM258, CCND2, KRT5, MIA2, SLC35F6, PRPF18, GRM1, APBB2, BNC2, AMZ2, DMAC2L, REEP5, ARMH3, ANKRD12, CBX3, CXCL10, DYNLT1, CHD1L, CCR9, ABAT, IL16, ASGR2, RAC2,
CEP76, CREB3L1, OGT, CACNG4, HLA-DRB4, GNL3LP1, AKAP8L, CACNA1B, EYA1, MAPK1IP1L, PRC1, OR2W1, SMC1A, ETV2, ASXL2, TFDP2, ANGEL2, AHNAK, CNTN1, DNASE1L1, SYNGR3, ABHD2, COBL, EDEM3, PPAN,
CTBP1, RBMX, DTNB, C6orf62, DTL, DDX18, ARID4A, TXNRD1, CACNA1I, KCNK7, PSIP1, ATN1, ARPC2, TP53, CHST10, RABL6, ENDOU, FBXO24, SH3BP5, AKR1B1, PNP, ANP32A, NOSIP, HEBP1, AASS,
DNAI2, APEH, GMPPA, ZBTB35, EIF4E2, VCAM1, CRYGC, GUCA1B, CYLD, HLTF, C12orf43, ENSA, NR2F6, TLCD3A, SPACA9, HSPA13, CD81, F13B, CHPF2, CD86, MIS18A, PLEKHH3, CLU, OARD1, FAM234B,
TM2D3, SNHG20, DBI, CDHR1, FAM53C, SZRD1, CTRB2, TBC1D1, PRR14L, LOX, HMX1, PKLR, GAPDH, DDX56, ITGB3, GMDS, GPX2, CD22, ANXA2P1, LYRM1, CDC14B, ANKRA2, GSTM1, BMP7, PTGES,
IL17RC, ESR1, ATP5F1D, AKIRIN2-AS1, DBH, CRABP1, BAP1, NPAT, ELAVL1, MAP2K4, SLC25A13, NOTCH2, GBX2, ADAM23, IFT122, CEP68, PRR5, ERG, TANK, AMT, ACTG1, PNLIPRP2, APOC4, HNRNPH3, ARIH2,
LOXL1, ST3GAL6, PMPCA, COLGALT2, GCAT, CSF3R, BBS4, ATG9A, HNRNPDL, CYP4F11, IQGAP1, DYRK2, ECI2, XYLB, FAM50A, GAS2, ATP6V0A2, HNRNPH2, CACNA1D, HERC2P3, ACAN, EXOSC5, ITGB1, CAPZA2, GRN,
CCND3, ENPP1, RARB, HADHA, HCG4B, HSPH1, INPP5D, PKP3, NPBWR2, ASH1L, MLNR, ITGA5, ERLIN1, FUT1, FDFT1, AQP1, ALDOB, HOXA11, CCKAR, CAPG, ERGIC3, CAPRIN1, ANKRD17, CT62, KCNN1,
CSPG5, ACKR5, ITCH, CROCC, FKSG49, PPP3CA, PAGR1, ABCA1, LOC389906, UBQLN2

Down-regulated or lower (236):
LRRC41 CALHM2 AMH ID2 UFM1 CAP2 CRYBB1 DBF4 EYA2 ARPP19 ASMT SLC45A2 ARHGAP33 NRCAM TBC1D31 GIPC1 ALDH6A1 CLEC7A ELAVL1 DNAH6 ALG8 CDHR5 SYNE2 COX7A2 ARHGAP32
ALDH3B1 DPYD FBXO11 PVR KCNN4 NOTCH1 CCDC33 ILRUN POP4 NR2F6 CD40 PUM2 MTCL1 BCL6 CDC16 MIF ATRX ARHGAP35 EMC9 CLEC5A CEP85 DPT CERS2 CASP10 ZNHIT6
AANAT CALD1 CLINT1 COL4A3 CD80 GGA3 CD6 CD164 FZR1 DZIP1 USP22 CACNA1I BICD1 CDS2 ATXN2L HNRNPL ADAM5 B4GALT7 LAMP1 DVL2 ZNF335 DNAAF2 GP2 ADAM20 NRIP3
ATP6V1D CAPN9 ZNHIT2 DIMT1 MLF2 GNAO1 TGFBR2 NAV2 GAPDH MGRN1 IHH CNTNAP1 CPSF7 FRZB CYP1A1 GAS7 GUCY1A2 BUB1B SPAG7 HSPA1A BAHD1 CD7 KDM3B GFI1B SHB
TBC1D13 CADM4 ALPL MYBL2 ARHGEF7 MNAT1 ARRB1 ADI1 NRSN2 ABHD2 CLPP COX7B ANKHD1 KCND2 DNM2 ANAPC5 ATN1 RRP12 HSD17B2 GINS3 CLCA1 DOCK9 AGK APAF1 PIGB
ITGA7 GPR37L1 CD74 LDHC CD24 DNAJC4 ADGRL2 ACOX1 C7 AASDHPPT GNPAT EBP AKAP13 ALAD ATP2B1 ATF5 NT5DC2 GABRP HBB LSR CALU TACC2 WIPF2 NRP1 ALDH4A1
BABAM2 GNA13 CACNG2 MSH6 ANXA2P3 GREM1 CXCL2 ERBB2 IGFALS ZNF79 DENND3 ARF1 IFT81 CREBZF BAZ2A CARD10 GGA2 FZD4 NRTN ETF1 DICER1 OPTN ANKRD49 ARL6IP4 JADE2
ARIH2 IL1R1 NPY4R ATP6V0B KIR2DS2 NR2E3 EPB41L1 EIF5A B4GALT4 NRAS FASTKD5 CSHL1 AKTIP AKR1D1 ATP9A CAPN3 DNAJA2 CRYAB AQP5 AMD1 CTTN GOLGB1 ATP2A3 RPS6KA1 FLAD1
HPCA NOL7 PAK4 CYP51A1 GRIN1 COL4A1 CDC14B GNL2 CHRNA4 ENPP1 KIFBP GABBR1 AARS1 ADK CACNG1 GABBR2 TRAPPC6A CAPN2 CLIC4 DCP1A CCDC40 CCK FBRS WDR83OS FERMT2
FMR1 CLCNKB NET1 WBP1L NUBP2 ALPG IKBKE BMP2 GPR161 FTSJ1 ITGB5
